Set: CPC014 VCAP 6H-r2146-10.0
Species: Homo sapiens
Database: Enrichr library LINCS L1000 Chem Pert
Set type: genes differentially expressed after treatment with a drug or compound
Resource: https://clue.io/

Up-regulated or higher (104):
AAK1 ABCA1 ADAM11 ADD3 AKAP8L AKAP9 ALDOB AMT AMZ2 ANKRD12 APOE APPBP2 ARF6 ARID5A ASRGL1 ATG4B BNC2 BSPRY C11ORF48 C2CD5 C5 CANT1 CAPN10 CASKIN2 CAST
CBLL1 CCL25 CCR3 CD81 CDHR1 CENPC CEP170 CEP97 CHD5 CHRM3 CLN3 CNGB3 CNTN1 COL11A2 COL8A2 CRISP3 CRKL CYP2W1 DHTKD1 DICER1 DVL1 EDA EDA2R EML3 EP300
ERGIC3 ERLIN1 ESR1 FBL FBXO9 FNBP1 GNG5 GRID2 GTPBP1 H3C11 HSD17B11 HSP90B1 HSPH1 IQGAP1 JUN KLF3-AS1 KLHL21 LOXL1 MAPKAPK5-AS1 MNAT1 NPEPL1 NREP PHGDH PKP3 PLXDC1
PLXNA1 POLD4 PPARG PTK2B RBM15B REG1CP RFPL2 RFX1 RGS5 RITA1 RPA1 RPL18 RREB1 RRP8 SIKE1 SLC30A10 SLC35F6 SOX11 SPPL2B STIMATE STX1A STXBP2 SYNGR3 TEX41 TMCO1
TMEM97 TPM1 VCAN ZNF586

Down-regulated or lower (29):
- ADCK2 (aarF domain containing kinase 2)
- ABCE1 (ATP binding cassette subfamily E member 1)
- MAPKAPK2 (MAPK activated protein kinase 2)
- ANKHD1 (ankyrin repeat and KH domain containing 1)
- CDC14B (cell division cycle 14B)
- CCNH (cyclin H)
- GPR161 (G protein-coupled receptor 161)
- COPB2 (coat protein complex I subunit beta 2)
- NRCAM (neuronal cell adhesion molecule)
- PROS1 (protein S)
- IDH1 (isocitrate dehydrogenase (NADP(+)) 1)
- KLK13 (kallikrein related peptidase 13)
- FEM1B (fem-1 homolog B)
- CMPK1 (cytidine/uridine monophosphate kinase 1)
- PRAMEF11 (PRAME family member 11)
- RAB3GAP2 (RAB3 GTPase activating non-catalytic protein subunit 2)
- HLA-DRA (major histocompatibility complex, class II, DR alpha)
- HLA-DMA (major histocompatibility complex, class II, DM alpha)
- CADM4 (cell adhesion molecule 4)
- HESX1 (HESX homeobox 1)
- MACF1 (microtubule actin crosslinking factor 1)
- ARL1 (ARF like GTPase 1)
- PLXND1 (plexin D1)
- LINC01565 (long independently transcribed non-coding RNA 1565)
- CTSE (cathepsin E)
- ZNF451 (zinc finger protein 451)
- PSMG1 (proteasome assembly chaperone 1)
- TRAPPC6A (trafficking protein particle complex subunit 6A)
- CPNE3 (copine 3)
